Organism: Homo sapiens
Source: Harmonizome dataset GEO Signatures of Differentially Expressed Genes for Viral Infections
Set type: virus perturbation
Association: gene-virus associations by differential expression of gene following viral infection
Measurement: gene expression by microarray

Increased expression (300):
AKAP9, HSPB2, TMEM45B, SF3B1, IKZF2, WDR13, PYGO2, CBLN2, TM9SF4, MXD3, SERP1, MAP2K2, KDM3A, PRDM16, SRSF10, PSMB10, LRRC37A3, KLKB1, CC2D2A, CARMIL1, GRHPR, CA13, GADD45GIP1, TMEM131L, MYCBPAP,
PCOLCE2, CCNO, MYH7, OR1D2, RGS2, CLEC12B, EIF1, H1-1, ACSL5, MET, KPLCE, TRMT1, ATP11B, ABHD8, PNISR, MYO18A, JOSD2, SERPINH1, APOM, POLR1HASP, ANTXR1, WBP4, VAX1, PHTF2, GRIA4,
TMEM105, ADAM22, BMPR1B, PIMREG, ADGRE1, SMC5, ZNF267, RORA, SCRT1, TRNT1, PIGL, WDR41, ALOX5, COA5, ANKLE1, ZNF197, PECR, CD300LD, LOC644189, RXFP2, INHA, ASNS, USP15, MEGF6, MGAT2,
TOP2A, SIPA1, AHCYL1, AQP2, AGMAT, ACTRT2, TUBB2B, DLK1, SOX13, LRFN4, RDH16, HOXD12, OR51B6, DHRS4, IHO1, SMTN, ZBTB39, CDK15, KCNT2, TAFAZZIN, SCAF11, ADAM32, GADD45G, SMARCAD1, CEP68,
ADCY6, FBXL18, SPTLC2, FSTL1, RFC5, TET3, ATP8B4, HAS2, TXNDC12, CDIPT, CCNF, CUL4A, PDGFRB, RAMP1, PAFAH1B3, DUSP10, EYA1, CLSPN, CNOT1, CENPM, TAPT1, CNOT6, TMEM109, SLC24A3, TMEM97,
PICK1, ERLEC1, FASTKD5, ROPN1, PPP6C, BNC2, CENPW, PMS2, VMA22, AGBL3, PTPN4, MAP3K6, SLC2A2, KCNAB1, HOXA9, TCTN3, ZKSCAN1, SYT13, ESCO2, SFT2D2, LRRC8A, CHPF2, IQUB, CARD19, HTT,
BORA, FBXO22, CRYBG1, ABL1, HSPE1, PRKG1, LMO2, HPGD, MYRIP, LRP4, C1orf115, GSG1L, C4A, HSPA6, TNMD, SEPTIN11, CNDP2, LOC152286, ZNF777, H2AC20, XTBD1, TNS3, PIKFYVE, TGM3, SERPINB1,
TMTC4, SCAMP2, AARS2, KLF11, PART1, MAPKAPK3, PTPA, ANKS3, COL6A2, SPATS1, SKIL, TLR1, THUMPD1, CCNB2, SEC24B, YTHDC1, MKI67, RRAGB, E2F7, CEBPB, SUPT7L, FBXL12, LGI1, CNBP, MASP1,
TP63, MAEA, VEGFD, PCNA, PRG3, ZC3H11D, KHDRBS1, HOXC9, BOD1L2, DLGAP1, MIDEAS, NPDC1, SPACDR, C1orf21, ZDHHC17, ZNRF1, RBM17, RIN3, MDM4, NIBAN3, OR4P4, ATP5PF, TFG, CA3, EGLN3,
SEPTIN4, EMC1, AP1M1, THADA, COL5A2, NEIL2, DDX11, REXO2, PAX1, CSNK2A2, TMEFF2, OSBPL1A, MFSD11, NHERF2, HPN, TEP1, TFF3, GPR17, ZDHHC15, SART1, HS3ST1, KRT38, SIDT2, RPGRIP1L, PMF1,
MTFP1, LRRD1, SEPTIN1, TOX3, DNAJB4, ZNF599, ERP27, MBTPS1, CRISP2, LDB3, FILIP1L, PXMP2, DNPEP, BAIAP2, GLIPR1, UNG, CRBN, VRK2, LRIG1, KCNK7, RAB5B, ANKS6, MLF2, EBNA1BP2, SWAP70,
SCUBE3, E2F1, BRIX1, SMPD4, RAB5C, SLC35D2, TIGD7, MTX1, ACTB, PEBP1, SPP2, PGR, ZBED1, TAF7L, MRPS27, NCAM2, ZNF597, TRAF3, FGB, PILRA, ACTR6, GGCT, ANP32B, TSPAN9, SUV39H1

Decreased expression (300):
MB21D2, OR1C1, SLC2A6, SLITRK2, CACNA1E, INMT, ZNF180, OR6N2, FAIM, HLA-DRA, STRN3, DACT2, EGLN1, PRB4, CNTNAP4, MORC1, ACVR2A, POLG, CCDC85A, METTL1, C3orf18, BHMT, RHEBL1, F2RL3, ELMO3,
ASIC5, TBX5-AS1, ZNF506, HIGD2A, HRK, UAP1, PIWIL1, SLCO2A1, NUDT3, PIH1D1, EPHA2, MDFIC, TMEM158, IRX1, TBX18, RUNX1-IT1, EVI2A, NPM2, BDNF, MEIS3P1, GABRB3, DET1, HIGD1C, KCTD13, DNAI4,
ZFAND3, KIAA0753, C1orf116, GFRA4, CDC42EP4, GNA15, CENPP, SNORD114-3, ATF1, ATP6V0D2, PECAM1, PARVA, AK2, S1PR5, DIMT1, DCAF4L2, ILK, GZMH, FOXB1, CCDC3, SMARCE1, P2RY1, PTCH2, ACBD4, FMO2,
FAM187B, NUFIP2, CPT1A, GCM2, RND3, C7orf25, DENND1B, LETMD1, ATP2C2, DOK4, ESR1, ZNF879, IL5RA, GHDC, PCSK2, LOC644656, ESRRG, NOTCH4, TMEM208, RUSF1, KRTAP11-1, MRTO4, MFAP2, MYC, CHD9,
NEK8, HP1BP3, CDPF1, TGFBR1, RGS11, ANTXR2, GATA1, DIP2C, MS4A6A, CXCL14, SF3A1, SLC4A1AP, TOR1AIP2, FMO3, DEFB126, CIMIP5, TNRC6A, XPO5, NPM1P7, HES6, ASNSD1, MS4A8, MTF1, IRF2BP2, PMPCA,
COIL, HS1BP3, SLC41A2, RALA, TPCN1, KRT71, GJC1, HECW2, A1CF, SERF1A, DENND3, ADARB1, RER1, GYPE, TRMT6, ISG15, FAS, IL22, SNORD22, AIDA, CAMK1G, IQCF1, ACP7, IRAK1BP1, RPL7,
G6PC1, KRTAP9-3, SPATA21, KIF19, DST, WSB1, PEX5L, LIG1, RNF170, POLR2H, CARD6, PMS2P4, OMA1, GCK, NRL, AFAP1-AS1, TMOD2, DLAT, TFEB, CBLN1, XDH, GPR63, PLCD3, MAPKBP1, PSD3,
USP47, MBD2, LONP1, LSM3, RWDD1, ITGAD, LAMC2, UBE2L3, ZHX3, TBXA2R, ETF1, FCGBP, SELENON, CPA2, YIF1B, SMURF2, ZNF280A, NEK11, OTUD5, TNFRSF11B, SMOX, KLF10, KIN, IRGC, ANXA10,
AGTR2, KCNK4, TBL2, REV1, MPHOSPH8, PAX6, SLC25A14, PGAM5, MRPS10, SLC5A2, KRTAP1-1, POMC, REST, CD59, PROK1, C1D, NDST3, CLDN4, TDRD7, IL27RA, IREB2, KLK12, CUL2, PHOX2A, GAGE1,
DDX3Y, SLC43A2, RBM14, GABARAPL3, VDR, TMEM185B, CBLL2, TXNRD2, TM7SF3, APOBEC2, ULK2, SCAMP4, GGA1, DAPK3, MMP8, GSN, ATG12, EIF5A, FAT3, TMEFF1, SGK1, SQSTM1, DENND6B, SLC15A3, NKX2-2,
KIAA1958, ESRRA, PAX7, CORO6, ZNF75D, ISY1, GEMIN5, ANKRD40, SLC15A5, LRRFIP1, RHOU, CARF, CENPB, LRRC23, MRPL41, PHF20, DLD, SLC6A17, FBXL14, KIAA1755, PCGF5, PINX1, IGBP1, DFFA, AP1S3,
SBF1, IQSEC3, GALR1, CHPT1, SCRN2, BIRC7, MYO5B, ALDH1L1-AS2, BTBD7, GRIN3B, TNS4, ATXN7L1, SPX, KCTD15, PI4K2A, MTARC2, STXBP3, MPV17, PAX9, HOXD10, OSGIN1, RIPK4, TOMM40, TMEM130, PLIN2

Gene list: SARS-CoV MA15_Day7-PFU-10^3_None_GSE33266
Study: GSE33266
Link: http://www.ncbi.nlm.nih.gov/geo/query/acc.cgi?acc=GSE33266
